Organism: Homo sapiens
Source: Enrichr library LINCS L1000 Chem Pert
Set type: genes differentially expressed after treatment with a drug or compound
Resource: https://clue.io/

Up-regulated or higher (36):
LXN, L1CAM, CLDN7, CRABP2, SPARCL1, MT1M, SRGN, EIF5A, PTGDS, CD302, HBEGF, BAG2, IL1B, CNOT4, RARRES1, CSTA, GREM1, CYCS, BZW2, IL1RN, ZEB2, ANXA3, SLC43A3, TLR4, PAN2,
TPD52L1, SFRP4, UCP2, S100A4, SLC39A8, PRTN3, CCP110, SFN, RAB31, CD14, MT1E

Down-regulated or lower (29):
- AGT (angiotensinogen)
- ALB (albumin)
- ATP1B1 (ATPase Na+/K+ transporting subunit beta 1)
- BEX3 (brain expressed X-linked 3)
- BIRC2 (baculoviral IAP repeat containing 2)
- BTBD3 (BTB domain containing 3)
- COL4A5 (collagen type IV alpha 5 chain)
- DDX3Y (DEAD-box helicase 3 Y-linked)
- DLK1 (delta like non-canonical Notch ligand 1)
- DYNLT3 (dynein light chain Tctex-type 3)
- FGG (fibrinogen gamma chain)
- FST (follistatin)
- HLA-DQA1 (major histocompatibility complex, class II, DQ alpha 1)
- HPGD (15-hydroxyprostaglandin dehydrogenase)
- IGFBP3 (insulin like growth factor binding protein 3)
- MYH10 (myosin heavy chain 10)
- NPTX2 (neuronal pentraxin 2)
- NTS (neurotensin)
- PEG3 (paternally expressed 3)
- RASGRP1 (RAS guanyl releasing protein 1)
- RPS4Y1 (ribosomal protein S4 Y-linked 1)
- SERPINA1 (serpin family A member 1)
- SERPINE1 (serpin family E member 1)
- SLC47A1 (solute carrier family 47 member 1)
- SNAP25 (synaptosome associated protein 25)
- SPINK1 (serine peptidase inhibitor Kazal type 1)
- STC2 (stanniocalcin 2)
- TF (transferrin)
- TUSC3 (tumor suppressor candidate 3)

Gene list: LJP009 PC3 24H-GW-5074-10
